CPC006 MCF7 6H-BRD-K53414658-10.0
Homo sapiens, Enrichr library LINCS L1000 Chem Pert

Set type: genes differentially expressed after treatment with a drug or compound
Resource: https://clue.io/

Up-regulated or higher (15):
- BHLHE40 (basic helix-loop-helix family member e40)
- TOP2A (DNA topoisomerase II alpha)
- NR0B2 (nuclear receptor subfamily 0 group B member 2)
- NTRK2 (neurotrophic receptor tyrosine kinase 2)
- CARMIL1 (capping protein regulator and myosin 1 linker 1)
- ATXN2L (ataxin 2 like)
- APOC4 (apolipoprotein C4)
- ARID4B (AT-rich interaction domain 4B)
- GGA1 (golgi associated, gamma adaptin ear containing, ARF binding protein 1)
- DLEC1 (DLEC1 cilia and flagella associated protein)
- AMACR (alpha-methylacyl-CoA racemase)
- CAPN10 (calpain 10)
- DRD1 (dopamine receptor D1)
- ADH5 (alcohol dehydrogenase 5 (class III), chi polypeptide)
- CORIN (corin, serine peptidase)

Down-regulated or lower (8):
ABCC6, ALDH9A1, ALDOA, ASGR1, CLEC1B, COX17, GNG5, HADHA
